Gene set: 5-Nonyloxytryptamine
Species: Homo sapiens
Database: Enrichr library LINCS L1000 Chem Pert Consensus Sigs
Set type: genes differentially expressed after treatment with a drug or compound
Resource: https://maayanlab.cloud/sigcom-lincs/#/Download

Up-regulated or higher (244):
AACS, ABHD4, ABLIM1, ACP5, ACSL3, ADIPOQ, ALDOC, ALOX15B, AMDHD2, ANG, AQP3, ARHGEF2, ARID4B, ASS1, ATF3, ATF4, AZGP1, BASP1, BAZ2B, BHLHE40, BHLHE41, BTG1, C2CD5, C5AR1, CCNG2,
CD52, CD55, CD9, CDC25B, CDH1, CDK2AP2, CDK5RAP3, CDKN1A, CDKN1B, CDR2, CEACAM5, CEBPB, CEBPG, CETN2, CFB, CFD, CLCA2, CLMN, COL10A1, CSTA, CSTB, CTSK, CXADR, CYFIP2, CYP1B1,
CYP4B1, CYP51A1, DCLK1, DDIT3, DDIT4, DDX3Y, DHCR24, DHCR7, DHRS2, DNAJB1, DNAJB6, DNAJB9, DNAJC12, DPYSL2, DSP, DUSP4, DUSP8, EDEM1, EGFL6, EIF1AY, ENO2, ERG28, F5, FABP4, FADS1,
FADS2, FAM117A, FASN, FBP1, FDFT1, FDPS, FIS1, FMOD, FN1, FOXO3, FZD5, GAS6, GDF15, GOLPH3L, GPX4, GREM1, GSTT1, HBP1, HERPUD1, HLA-DQA1, HMG20B, HMGCR, HMGCS1, HMOX1, HPCAL1,
HSD17B11, HSD17B7, HSPA6, IDH1, IDI1, IER5, IFRD1, IKZF1, IL1RN, IL7R, INHBA, INSIG1, IRS2, ISG20, JMJD1C, JUND, KCNN4, KDM5D, KLF2, KLF6, KLHL24, KRT13, KRT19, KRT7, L1TD1,
LCK, LDLR, LDOC1, LPIN1, LSS, MAOA, MAPKAPK5, MAST4, MFSD12, MID1IP1, MLPH, MME, MREG, MSLN, MSMB, MSMO1, MUC4, MUC5B, MVD, MX2, MXI1, MZB1, NANOG, NCK1, NDE1,
NEBL, NEU1, NFIL3, NFKBIA, NPIPA1, NPIPB3, NR2F6, NR3C1, NSDHL, NUPR1, NVL, OAS1, ORAI3, OSBPL10, PAN2, PAPSS2, PCK2, PCSK5, PDGFRL, PDZK1IP1, PEPD, PERP, PHGDH, PIK3CA, PIK3IP1,
PIM2, PITPNC1, PLEKHA5, PLPP3, PMP22, POR, POU2AF1, RAP1GAP, RASA4, REL, RETREG2, RNF19B, RPS4Y1, RRAGC, S100A14, S100P, SAT1, SC5D, SCD, SCNN1A, SDC4, SINHCAF, SLC38A6, SLC3A2, SLC6A14,
SLC7A11, SLC7A7, SLC7A8, SLCO4C1, SPINT2, SQLE, SQSTM1, SRD5A1, SREBF1, SSR4, TACC2, TACSTD2, TBX3, TFF1, TFPI, TGIF1, TIPARP, TM7SF2, TMC5, TMEM135, TMEM255A, TMEM41B, TMEM63A, TMT1A, TPPP3,
TPSAB1, TPSB2, TRIB3, TRIM29, TRIM38, TSC22D1, TSC22D3, TSPAN1, TUBA1A, TUBB2A, UPP1, VEGFA, WBP2, WSB1, XBP1, ZNF331, ZNF430, ZNF586, ZNF652

Down-regulated or lower (247):
NPM1, SLC38A4, HBB, COMMD8, LMO4, MFAP3L, STUB1, CD96, CPB1, HDGFL3, UTP11, CD164, DCPS, NOP16, EFHD1, CX3CR1, PAM, PRG2, ITM2A, REEP1, KIF20A, ARG1, NRIP3, LDHA, PPIF,
LMNB1, PCNA, MPPED2, SERPINA7, LDHB, CYC1, PTCH1, MRPL20, MRPS28, GZMB, NDRG2, PRF1, STARD13, ORM1, SUB1, FEN1, KCTD20, CDCA3, DLC1, TPGS2, DMD, SLC25A15, EPB41L2, SMC2, TGFBR2,
CTPS1, CA2, GUCY1B1, UBE2N, FANCI, GSTM3, NDUFA8, TNNC1, CLDN1, HOMER1, REEP5, CANT1, RCAN2, WDR1, RCN2, ITGA4, PDHX, CCND3, AGPAT5, CD93, DEFA4, GJA1, ATP10D, ZIC1, SLC26A2,
ALDH1A3, TMEM168, APOBEC3B, ABCA1, MRPL24, RTN2, ARHGDIB, TPD52L1, BID, EXOSC4, ATAD2, OLFML2A, RAB40B, TYMS, TIMM8B, GFAP, PCSK6, WWTR1, RBP1, RAD23B, FAM3C, CNN3, USP46, CDC20, GPM6A,
FJX1, XK, TGFB1, CFI, SERBP1, S100A8, CAV2, ADGRA3, CST7, LGALS3BP, HBD, RPIA, ABCD3, CCL2, PLS1, RSU1, SACS, GGH, CLC, DEPDC1, MCM10, SORL1, CDR2L, RHOBTB3, CP,
PLS3, DLGAP5, KLHL23, C1QA, LAMP5, SUPV3L1, RRS1, SRSF1, HSPA12A, FBXO3, CLEC2B, CAPRIN1, IGFBP1, GNAI1, NID1, G0S2, PCLAF, DDX21, CFTR, NRCAM, ACTB, HOXB7, LUM, ELP1, POPDC3,
PLEK, CCN1, B4GALT6, AMOTL2, UBE2K, DKK1, EIF5A, ABCA8, MRPL35, COL3A1, MRPL3, GYS1, NSA2, RPRD1A, SELENOW, GYG1, NCALD, SNX7, IL1RAP, CHL1, HLA-DRA, VNN1, IDH2, TOR1A, PDGFRA,
ADGRL2, NAV3, PFN2, C1QB, IDH3A, ADAM19, ENC1, LAMB1, S100A9, TYRP1, PDP1, CCNE2, GRPEL1, TMEM14A, CADM1, HDDC2, DCBLD2, ACTR3, ENDOD1, F2R, SLC75A1, C9, KCTD12, DHFR, LAPTM4B,
DNAJC9, SPIN1, PLK1, IL13RA2, KRT23, TSPAN7, NKG7, RNASE3, GATM, NREP, GBP1, ARPC5L, GZMA, CTSW, RNASE2, CYTL1, CETN3, PHACTR1, CXCL9, HSDL2, TFPI2, TDO2, CD302, DLD, PRPF4,
CXCL12, WT1, OIP5, CDH19, TSPAN12, CCDC86, TSPAN13, PAFAH1B1, CTSG, ANP32A, SFPQ, NEFH, HOXC10, GAD1, GRB14, VCL, FASTKD5, SDC2, PSTPIP2, CRP, VTCN1, STMN2
